# MYLIP

Organism: Homo sapiens
Source: Enrichr library LINCS L1000 CRISPR KO Consensus Sigs
Set type: genes differentially expressed after knockdown, knockout, mutation or overexpression of the named gene
Resource: https://maayanlab.cloud/sigcom-lincs/#/Download

Up-regulated or higher (242):
CHAC1, DMTF1, MZT2A, ANPEP, CA2, TNFRSF12A, CPB1, AKR1C1, TPSB2, TRMT1, PLXNA1, SLC38A2, KRT14, MEST, MRPL28, MOK, LRRC15, CXCL9, HDDC2, MMP1, CXCL10, SLCO4A1, SUPV3L1, TUFT1, LOX,
FAAP100, CCN3, TXNDC9, MAPK8IP3, SLC4A2, ZNF395, TCIRG1, VCAM1, MMP11, S100A2, KRI1, CLEC10A, NT5E, DUSP5, CIAO3, RABGGTB, SLC31A2, CLDN1, GAS6, LAMA5, BGN, PDGFC, DDA1, SHMT2, TWF1,
TGFB1, TPSAB1, TES, MPC2, GNG11, TFRC, TNFRSF11B, VEGFC, CD40, HSPA4, FXYD2, SERPINB2, PRKCSH, TSPAN4, COL7A1, ADM, TENT4A, AUP1, S100A9, SGK1, MSMB, EMP3, CXCL11, CLTB, ANTXR1,
AMIGO2, PTK2B, NXN, LRP8, TMEM158, TAP1, NNMT, PIEZO1, TPD52L1, IMP4, GNA11, BICC1, TESK1, HSPA1A, MAP7, SOCS1, SIX2, CAMSAP2, ELN, RND3, PERP, HMOX1, BCAR3, COL2A1, MTCL1,
RRS1, TAGLN, DENND4B, MET, MYBL1, LAP3, FOXD1, COL6A2, TCTA, EVA1B, CITED2, EHD2, AKR1B1, WTAP, IPO13, NPY1R, HS2ST1, EML3, PLAU, PLXNB2, GATA2, BRMS1, HSPB8, TGFBI, FAP,
PPP6R2, WDR74, AKR1C2, DYNLT1, FKBP4, KLK11, FADS3, CAV1, AKR1C3, KRT17, REXO2, IRS1, CA12, SST, KYNU, HOXC6, MRPS15, SLC6A8, HMGN3, PPP1R3C, HIC2, LGALS2, E4F1, PHACTR2, PALM,
TNK2, CYTH1, P3H2, TFPI2, HAUS3, CCL19, GULP1, AMOTL2, PKP1, CLCN7, ARHGEF18, HGS, NUPR1, ARPC4, IL1R1, CGA, ELANE, COBLL1, ADIRF, MIOS, PIK3CA, DDX39A, SIRT7, ARNT2, COL1A1,
TNFRSF14, GJA1, HOXC10, LUM, SPOCK1, OSBPL3, ISYNA1, TBL3, LOXL1, CLEC2B, PSCA, COXFA4L2, STK25, CXCL14, ALDOA, COMP, GLS, SLC38A1, SH3BP4, FTH1, SULT1C2, DNAJA3, SLC3A1, RHOD, STC2,
CCNG2, KANK1, SLC25A6, THOC6, UPK1B, NPAS2, RGS13, FST, TGFB3, RGS16, ODC1, SNAI2, RAP1GAP2, MLST8, INTS1, TAX1BP3, RBP4, FBLN1, CKS2, PXDC1, SLC20A1, DCAF15, CDCA4, TUBA4A, WNT7A,
SPATA20, BASP1, ANXA4, PHTF2, TATDN2, GPNMB, EZR, KRT16, AMDHD2, GADD45A, SEMA3F, LYZ, IDO1, ORC1, ANAPC2, CRISP3, MYRF

Down-regulated or lower (248):
A2M, ABAT, ABCA1, ABCA8, ABLIM1, ACOX2, ACP6, ADAMTSL3, ADD3, ADH1C, AGTPBP1, AKT3, ALCAM, ALDH1A2, ALDH5A1, ALDH6A1, ALDH9A1, ANO1, ANXA6, AQP9, ARHGAP15, ARHGAP26, ARHGAP6, ARHGDIB, ARHGEF6,
ASCL1, ATP1A1, ATP1A2, AUTS2, AZIN1, B4GALT6, BHLHE41, BMP4, BMP7, C1RL, C5AR1, CCDC47, CCND2, CCR1, CD14, CD302, CDH1, CDH19, CDH3, CDKN1B, CEACAM5, CELF2, CES1, CFI, CH25H,
CHD7, CHI3L1, CHL1, CHP1, CLDN8, CNR1, COL9A3, CPQ, CRABP1, CX3CR1, CXCL1, CXCL12, CXCL8, CYP39A1, CYP4F3, DACH1, DHFR, DHTKD1, DIAPH2, DIRAS3, DLST, DNAJC7, DPYD, ECHDC2, EEF1D,
EFNB2, EGR2, EGR3, ELF5, ELMO1, ENPP4, ENTPD1, F8, FABP7, FAR2, FCGBP, FCGR2A, FGF1, FIS1, FMO2, FTO, FXYD6, GALNT7, GAP43, GAS7, GCA, GIMAP4, GNA13, GNAQ, GNAS,
GOLGA7, GPC4, GPM6A, GPM6B, GPR183, GPR37, GRAMD1C, GRIA2, GSPT2, GSTA4, HIPK3, HOXA5, ID4, IFI44L, IMPDH2, IQGAP2, IRS2, KCTD12, KLF9, LAPTM5, LEF1, LEPR, LILRA2, LMNB1, LPL,
LRIG1, LTF, MAFB, MAGED1, MAGT1, MAN1C1, MANSC1, MAP2K6, MAPRE2, MEOX2, MGP, MPPED2, MTR, MTUS1, MYBPC1, MYO5C, NAMPT, NAP1L2, NCAM1, NDRG4, NEBL, NELL2, NES, NFASC, NFAT5,
NFIB, NID1, NOVA1, NR1D2, NR3C2, NRN1, NRXN3, NTRK2, NUCKS1, OPTN, PACSIN2, PADI2, PAK1, PBX1, PBX3, PCM1, PCSK1, PCYOX1L, PDE4B, PDHX, PDIA3, PDZD2, PEG3, PELI2, PHLDA1,
PHLPP1, PIK3R1, PJA2, PLAT, PLAUR, PLEKHB1, PLN, PLP1, PLSCR4, PMP2, PNMA2, PNMA8A, PODXL, PPP1R9A, PRKCA, PRKDC, PRUNE2, PTCH1, PTPRD, PTPRE, PTPRN2, PTPRZ1, PTX3, PUF60, QKI,
RAB27A, RAP2A, RARRES1, RCAN1, RCBTB2, RFC5, RGS5, RNF130, RUBCNL, S100B, S100P, SCAMP1, SCG5, SCNN1A, SELL, SFRP1, SLC12A2, SLC2A10, SLC2A3, SOBP, SORBS1, SORL1, SOX11, SPARC, SPRY2,
SRPX2, SSBP2, ST3GAL5, STK38L, SYBU, SYK, SYNM, SYT11, TARBP1, TCEAL2, TF, TM6SF1, TMEM255A, TMX4, TNIK, TNNC1, TREM1, TUBB2B, TYRP1, WDR7, WWOX, ZDHHC6, ZNF22
